Organism: Homo sapiens
Source: Harmonizome dataset Carcinogenome Chemical Perturbation Carcinogenicity Signatures
Set type: small molecule perturbation
Association: gene-small molecule perturbation associations by differential expression of gene following small molecule perturbation
Measurement: gene expression by L1000 assay

Increased expression (16):
- P4HTM (prolyl 4-hydroxylase, transmembrane)
- CIAO3 (cytosolic iron-sulfur assembly component 3)
- PROS1 (protein S)
- UBR7 (ubiquitin protein ligase E3 component n-recognin 7)
- C2CD2 (C2 calcium dependent domain containing 2)
- MLLT11 (MLLT11 transcription factor 7 cofactor)
- HERC6 (HECT and RLD domain containing E3 ubiquitin protein ligase family member 6)
- CBR3 (carbonyl reductase 3)
- ABHD6 (abhydrolase domain containing 6, acylglycerol lipase)
- MTERF3 (mitochondrial transcription termination factor 3)
- UBQLN2 (ubiquilin 2)
- IKBKE (inhibitor of nuclear factor kappa B kinase subunit epsilon)
- SSBP2 (single stranded DNA binding protein 2)
- NOSIP (nitric oxide synthase interacting protein)
- LOC122526780 (uncharacterized LOC122526780)
- CYCS (cytochrome c, somatic)

Decreased expression (15):
PCNA, LDHD, CCNB2, DERA, OXA1L, MAP4K4, PYGL, TXNDC9, TLCD3A, GRN, RNF167, ST6GALNAC2, TLR4, GNAS, ARHGAP10

Gene set: CRCGN013_HEPG2_24H:A23
phenformin 2.49 um perturbation at 24 h in HEPG2 (Carcinogenome)
